Set: IL18R1
Species: Homo sapiens
Database: Harmonizome dataset LINCS L1000 CMAP CRISPR Knockout Consensus Signatures
Description: interleukin 18 receptor 1. The protein encoded by this gene is a cytokine receptor that belongs to the interleukin 1 receptor family. This receptor specifically binds interleukin 18 (IL18), and is essential for IL18 mediated signal transduction. IFN-alpha and IL12 are reported to induce the expression of this receptor in NK and T cells. This gene along with four other members of the interleukin 1 receptor family, including IL1R2, IL1R1, ILRL2 (IL-1Rrp2), and IL1RL1 (T1/ST2), form a gene cluster on chromosome 2q. Alternatively spliced transcript variants encoding different isoforms have been found for this gene. [provided by RefSeq, Sep 2013] (NCBI Entrez Gene Database, 8809)
Link: https://ncbi.nlm.nih.gov/gene/8809
Set type: gene perturbation
Association: gene-gene associations by differential expression of gene A following perturbation of gene B
Measurement: gene expression by L1000 assay

Increased expression (250):
RPS4Y1 CLC NRGN ADI1 DNAJA3 CA2 F13A1 S100A8 MEF2C S100A9 CCP110 DCK CSTA POLE2 DEFA4 EFEMP1 TXNDC9 TMEM45A FCER1A EIF1AY DUT RPS5 GCA CPA3 RNASE2
ELANE OIP5 CDC7 RPIA RCN2 PIGB PLPBP PRKAR2B ITGBL1 CLDND1 CD302 OLFM4 MS4A3 CST3 RIPOR2 MNDA ENC1 CNOT8 LYZ TLR4 CCNA2 CDC42EP3 HBB HS2ST1 NUSAP1
MCM6 FABP1 CRLF3 TMT1A ASF1A RPRD1A HPRT1 ADORA2B ANPEP CEACAM8 CXCL14 COBLL1 IFI30 MT1E ATAD2 BPI PLS1 INSIG1 CPOX C7 FBXO3 CTNNAL1 THBS1 PPBP DCN
CXCL12 COMMD8 CD52 MAGEA3 TMEM126B PPA2 ADH1C PTGIS LMO3 FAM171A1 SLC15A2 F2R MPO CLIC5 PLN GDE1 CD164 SLC35A5 NT5DC2 THAP12 VPS26C CIAO3 TYMS GNG10 CCL15
GOLT1B IMPA2 LMNB1 PCLAF MSMO1 DPYD GUSBP3 SUCLG2 MAT2B RAD23B FAR2 CHST15 LST1 CDCA4 EAF2 GGH KIF20A ACAT2 E2F8 ERLIN2 UBE2E3 GTPBP8 PRDX3 BID SPTSSA
SAXO6 IRAK3 DHFR BANK1 ATG5 APIP RIDA KRCC1 ARPP19 TMEM50B SRSF1 ASNSD1 SULT1B1 MGAT2 HAT1 GATM CASP8 FCN1 AOX1 UGT2B17 COPS4 PRC1 CYFIP1 OXSM SELL
PPID HOXA10 LTBP1 SELENOP CRK ADGRA3 RBM3 HPGD LRBA FERMT1 CSF2RB KDM5D THY1 NR3C2 VANGL1 C1orf115 LRRC40 FAM3C SRP9 CPVL TIA1 PSMD10 SMCHD1 TMX1 SAMSN1
PRKD3 C1GALT1C1 SLC37A4 CLEC7A PUM2 SSX2IP ACYP2 LY96 ENPP4 FBXO21 ASF1B WASF1 PDIA3 BMX RNASE1 PTPRO HADHA GEMIN2 BMI1 HHEX ERI2 LOX SDC1 TMEM165 MRPL35
DMXL2 ADAM19 CGRRF1 GSTM3 PSRC1 ALDH3A2 MED28 RSL24D1 CHSY1 PLEKHF2 CEP68 AIF1 HMGB3 MECOM RPA3 ABHD18 HOXB2 SLC3A1 CCNE2 S100A2 SEPTIN11 PSIP1 NMU TMSB15A MAD2L1
CDC42 SEC11A RMI1 SLC16A1 BAZ1A SEC23A NEK4 ZSCAN31 COPS2 HSD17B2 ZDHHC13 CDKN3 MARCHF1 ATF1 HOXB6 SLC35E2B EVI2A ABHD10 VCAN PSMA6 PMS1 NHS RECQL EMP2 HSD11B2

Decreased expression (250):
HSPA1A STC1 CXCL5 HSPB8 XIC IER5 TFPI2 ATF3 CRYAB LGALS3BP DUSP5 TUBB2A RBPMS AZGP1 MGLL SIK1 NRCAM TNFAIP3 NFKBIE C3 CXCL1 TFF1 PLAAT3 CFB IFI27
CSRP2 MLPH CXCL8 PIP CYBA DLK1 LBH PDZK1IP1 GPX3 CX3CL1 DNAJC12 UPP1 RELB RAMP1 PLK2 CYP24A1 SLC7A5 NEU1 NRIP3 THBS4 PROM1 FOSB PEG10 VEGFA CD81
TTC39A CNTN1 KLK11 SERPINA3 BHLHE41 UCP2 RUNX3 APOD CDKN1A BIK PFKFB3 IL2RG AGR2 BCL3 MUC5B COL6A2 STC2 ACKR1 IGF2BP3 TGFBI BTG1 CHAC1 CCL20 SYNM KYNU
A2M PPP1R15A UCHL1 FGG KLF6 PLAAT4 MCAM FAM107A IKBKE KCNJ16 MUC16 VGLL4 OXTR SMAD3 MSMB CLU RND3 MMP7 PHLDA1 MX1 SPON2 EGR1 ALDH2 BMP2 IRS1
FGB TAPBP TESC GRAMD4 GSDME CXCL2 SRC FHL2 CX3CR1 IFITM1 NLRP2 HSPB1 LAMC2 GEM HSPA6 MAGED2 ZSCAN18 TSC22D1 ACTG2 TCIM DKK1 SAMD4A ZC3H12A INHBB IFI6
AHNAK2 SLC12A7 MMP10 ITM2A TIPARP IRS2 P4HA2 SLC2A1 PMEPA1 MMP3 TM4SF1 CDIPT NCAM1 RHOF GALC SPOCK2 F3 NR4A1 GADD45A PLXNB2 GCNT3 RCAN1 SOX9 FILIP1L GPM6B
OAS1 DES GBA1LP HSPH1 GPRC5A BAG3 TPCN1 ISG15 PDLIM4 TNS3 HLA-DQA1 SGCE TACC2 MLLT11 HLA-DMA PXDC1 PMAIP1 CD7 CP ITGB4 CHI3L2 CARD10 IL6 DNAJB1 CYP1B1
JMJD6 CYP4B1 HMOX1 ANGPTL4 CSNK1E STAT6 ACTC1 VWF TIMP4 KLRK1 CDK5RAP3 GLA ATP6V1D GABARAPL1 TUBB2B PNMA8A CD3D MAPKAPK5 SLC7A11 COL9A3 ALDH3A1 RGS16 MET TNFRSF10B IL32
RND1 CLDN1 LAMA5 JUNB INAVA AKR1C2 OLFML2A JARID2 NCOR2 IKZF1 HGD PBXIP1 MAGED1 FIS1 ADGRG2 IL11 PGBD5 IRF7 WARS1 SQSTM1 FMOD MYRF PRUNE2 MAP4K4 DKFZP586I1420
NES MITF INPP4B LAMP1 SFRP1 JAK1 KRT14 LCK SLC6A14 METRN PTPRCAP IGHMBP2 LIF MYO1E AMIGO2 FAM50A ID4 BIRC3 PFKP TAX1BP3 DHDDS HLA-DRB1 AGT SEMA3B LOXL2
